Set: BRD-K77108448
Species: Homo sapiens
Database: Harmonizome dataset LINCS L1000 CMAP Chemical Perturbation Consensus Signatures
Set type: small molecule perturbation
Association: gene-small molecule associations by differential expression of gene following small molecule perturbation
Measurement: gene expression by L1000 assay

Increased expression (246):
PSIP1, PTTG1IP, TMEM132A, EPRS1, SCARB1, ESRRA, DCTD, SH3BP4, ZFAND3, TJP2, PLEKHJ1, RAB35, IQGAP1, PDHX, DAPK3, CASR, ECPAS, POGK, BMP6, MRM1, ARIH1, GSK3A, ELOA, ACTN1, MEX3D,
PARVB, TBC1D4, CCT3, CD151, FBXW11, SLC6A9, WNT10B, FKBP10, CEP55, PPM1G, CLTB, ACTN3, LMNA, LPO, MAPK8IP1, TGM2, GPC1, GADD45B, HDAC9, CERS2, KLC2, ZNF668, DDR1, MAPK8, WNT7A,
ENTREP3, CAPRIN1, ITGB2, PLAG1, ENG, MIER2, PLXND1, IL23A, RANBP2, PTCRA, GRINA, SGTA, CUL3, EFNA1, GP9, APBB1, HNRNPUL2, DTX3, RNF208, ZFAND5, ZBTB7B, AGPAT1, SNPH, RNPEPL1, POLA2,
ROBO4, MOGS, SH3BP1, AGER, WNK1, CPSF7, TAP2, CKAP5, ZYX, RUFY1, USP25, LMNB2, FAF1, SPAG7, CLDN11, NKX2-1, PIDD1, TMEM109, CD93, MMRN1, CDK2, NSMF, UBXN4, DNAH9, HNRNPA0,
RDH8, ALDH3B1, DAZAP1, SRCAP, SBNO2, SCAMP4, HSP90B2P, PROP1, TMEM131L, LLGL1, CENPB, AP2A2, MAP6D1, FUS, NTN1, VOPP1, SREBF2, ZNF638, DRD4, COL4A2, TNFRSF12A, GFRA3, KCNG2, GLI3, PLEKHA6,
PNPLA6, EMD, RELA, KHSRP, YKT6, CSNK1A1, BOK, DNM2, PUM3, CLN6, ADIPOR2, NDST1, CHAF1A, MBD3, RASA3, FOXH1, CBX2, WNT4, SLC5A5, IDE, SLC25A22, FGF18, PBX3, SH3GL1, SGSM3,
MED16, CAPN10, SYMPK, LRFN4, DHX9, GALNT2, PPDPF, FANCE, XPO1, ZBTB22, TMEM259, TRIP12, WAPL, PLEC, NCLN, AMBN, TNFRSF10D, TENM3, CRLF1, MVD, TACR3, KLC1, ERF, STK25, LRPPRC,
TMEM59L, ZC3H7B, KRT81, UNC13B, MAP3K11, WDR18, SERPINE1, TYRO3, SMARCA5, RNF121, TBC1D22A, CACNB3, FLOT1, APBA3, ZC3H13, CSDE1, TBKBP1, CLPTM1, NUP98, PTPN14, ZNRD2, DUSP14, ZC3H7A, INF2, TCF3,
FKRP, MISP, TRAF2, FBXL6, ARHGAP26, PRMT2, CRYGC, CCDC6, ADGRE5, CPSF1, EIF4H, FNBP1, GLO1, FAM20B, SLC25A28, FOXN1, SEC63, MCM3AP, EIF4G1, ATG9A, GNRH2, NUP188, SLC5A6, PLAA, ITGB5,
COL11A2, POLRMT, PDCD11, ADAM15, FLNA, BICD2, USP34, PRRC2A, RFX1, RNF126, PTBP1, HDGF, LSS, FBXW2, UCP3, PIN1P1, OTUD4, TAOK2, TAF6L, WDR4, ABCA3

Decreased expression (273):
SPATA7, SNRPN, FZD1, PPIC, ACTR10, ZNF226, NME1, ZNF430, PDCL, EPPIN, DCAF13, TEAD1, ZNF362, COMMD8, DYNC2LI1, EDNRA, CERS6, FLCN, VPS35, ZNF14, LRRC37A3, ZNF345, FAABTP, TCEAL1, MTERF1,
CENPX, KLHL28, ZKSCAN7, NRIP3, ABHD18, ZNF248, ADAP2, LPAR1, MT1F, LYRM4, PROS1, RPA3, MFSD11, CDKN2AIP, CDKN3, RBBP5, ZNF224, GRM1, COQ10B, CCZ1B, LINC00339, WSB1, HEY1, ATP5F1E, PHYH,
ZNF136, EFCAB11, ORC6, FAM186A, MATCAP2, TAF13, PHC3, ZCCHC4, MRPL52, BAALC, CCDC30, DCTPP1, HS3ST1, UTP11, FKBP4, DIP2A, SMIM14, IRF9, WDR70, BBS10, TRIM9, SEC61G, TEFM, ERH, DPH5,
IFT22, TUBA1B, PTN, MED18, ZNF91, ZNF264, METTL2B, EPS8, EN2, BCAS1, SMIM8, NDUFAB1, GABRG2, MAGEH1, USP14, C1D, SMARCD3, NDUFA9, ZBTB20, MYL12B, USE1, NDUFB2, POLR2J4, NOVA1, KLHL29,
METTL5, DYNLRB1, RBM48, NIPSNAP3B, ATP1A2, COL4A3, MT1E, TSNAX, CGRRF1, MAGOHB, NPIPB3, SSPN, KCNK1, FGF9, GEMIN2, ITGB3BP, S100A13, SUMO4, LACTB2, ZNF484, CCR6, FRK, LAMTOR5, MATN2, MRPL13,
ZNF273, ANAPC10, EIF1B, COX11, TSPAN31, IGFBP7, STX7, GGH, VEZT, KLF9, SYNDIG1, NUDT6, IFT52, LDLRAD4, CDR1, MEAF6, RAE1, ABI3BP, SNRPD2, LYRM1, UFD1, FCMR, KRIT1, SDHAF3, VPS50,
NEURL1, CRBN, RUBCNL, C10orf88, RTRAF, ZNF223, ZNF44, TUBD1, CCL21, ZCCHC10, PCOLCE2, GEMIN8, ANK2, NDUFB3, COL4A4, FAM162A, IL18, TMEM50B, ASB8, ZNF410, RXYLT1, ATP5ME, MAN1A1, TRIT1, MRS2,
TAF1A, TMEM260, DECR1, FASTKD3, PFDN5, SNAPC1, ZNF432, RASGRP2, ODR4, RIMS2, ECM2, TKTL1, TSLIG2, PKDREJ, SCG5, PDSS2, CBLB, GOLT1B, BBOF1, LONP2, ZSCAN9, PYROXD1, CEP295, THAP1, AKAP10,
EDEM2, MARCHF1, STX8, NTAQ1, QRSL1, TUBA1C, CDADC1, DIO2, FAM204A, MED7, NRXN1, H2AC25, C1orf174, ABHD14A, ZBTB44, SEC61A2, CSRNP3, CBFA2T3, GUSBP3, CXCL3, POM121L9P, SYNJ2BP, LAMTOR3, NGDN, GLRB,
UNC50, CROCCP3, FLRT3, EIF5A2, ZFP30, PIGC, COXFA4, CPA3, MBTD1, TMEM208, MRAP, GABRA1, TRAPPC13, OCEL1, CEP43, CRADD, RPGRIP1L, MYCBP, CKS1B, GATM, ADAM17, TMEM14A, G0S2, RAB8A, SCN1A,
TMEM106B, NME6, CSRP2, OPHN1, GRM6, RHOQ, XPNPEP3, RARRES1, FPGT, RAB40B, CDK1, TSFM, H2BC12, ATP6V1G1, TMEM63A, AQP9, STXBP2, HPGDS, TRMT2B, SELENOP, ZFPM2, FCF1, MRPS28
